Gene set: azacitidine-4128
Species: Homo sapiens
Database: Harmonizome dataset CMAP Signatures of Differentially Expressed Genes for Small Molecules
Set type: small molecule perturbation
Association: gene-small molecule associations by differential expression of gene following small molecule perturbation
Measurement: gene expression by microarray

Increased expression (99):
MEF2A, AREG, OSR2, DDIT4, DUSP8, DDIT3, ZMYM5, SAT1, CCN2, CCN1, ZNF184, HBEGF, GADD45B, CACNA1S, FLRT3, DUSP6, NUP58, ATF3, CHAC1, PTBP2, DUSP10, ANXA1, ST6GAL1, RPS2, EGR1,
SOX10, MAFF, ID4, CYP1B1, TUFT1, KDM6A, S100A8, CLDN1, SFPQ, SLC7A11, PMAIP1, DUSP1, SYN3, KDM6B, CYP1A1, TXNIP, PTPRB, TGFB2, SMAD6, SPINK1, CLGN, VEGFA, ALDOB, TSC22D2, NTM,
LAMP1, PLAT, ZNF750, DLX2, RNF39, NHLH2, STYK1, SERHL2, MAP3K13, CCNT2, COL7A1, CCNG2, IFI6, ARHGEF2, AMOTL2, FOXF1, COL1A1, ZFX, JUN, NEDD9, ADM, FGD1, INHBE, IL33R, C1orf54,
TEX14, TRIB1, GEM, TASL, CEBPB, GADD45A, SLCO2A1, THBS1, MINK1, PHLDA1, TIMP3, RAD54L2, TNFAIP3, DUSP4, SSX3, KLF5, ZSCAN12, GHRHR, SOX4, BAZ1B, NDUFB7, IRS2, NFIL3, KLF10

Decreased expression (98):
ADGRA3, ADORA2B, ANKFY1, ARB2A, ARHGAP19, ARHGEF26, ARID3B, B3GNT1, BAHD1, BCL9, BRINP3, BYSL, CBX7, CHPF2, CHST10, CHST12, CLDN3, CLDND1, CLUHP3, CUL1, CYP26A1, DKFZP586I1420, DNAJC22, DOLK, DSCAM,
EFNA3, EFNA4, EGLN3, ENTPD7, ERCC4, ERCC6L, FAM30A, GNA13, HDHD3, HSPA1A, HSPA2, ID1, IDI2-AS1, IMP3, ITPKB, KMT5A, LRFN3, LSM14B, LYPD1, MCM3AP-AS1, MED15, METTL8, MLYCD, MOCS3, MOGS,
MRM1, NPY1R, NR2F6, ORC1, OSGEPL1, P2RY2, PAGR1, PARD6A, PMP22, POGK, PRKCD, PRR15L, PTPN3, PTPRE, PUDP, PUS1, RAPGEFL1, REEP1, RGS17, RNF25, RPL13P5, SGPP1, SLC17A5, SLC25A28, SLC61A1,
SLC9A2, SNHG3, SRGAP2, STAG3L4, SUV39H2, TESK2, THAP11, TLCD3A, TMEM115, TRIM52, TRPV1, TXLNA, UBL4A, UNKL, USP21, WDR4, ZBED1, ZBED8, ZBTB48, ZC3H3, ZMAT3, ZNF675, ZNF767P
